Set: USP1
Species: Homo sapiens
Database: Harmonizome dataset CM4AI KOLF21J CRISPRi Gene Perturbation Atlas
Description: ubiquitin specific peptidase 1. This gene encodes a member of the ubiquitin-specific processing (UBP) family of proteases that is a deubiquitinating enzyme (DUB) with His and Cys domains. This protein is located in the cytoplasm and cleaves the ubiquitin moiety from ubiquitin-fused precursors and ubiquitinylated proteins. The protein specifically deubiquitinates a protein in the Fanconi anemia (FA) DNA repair pathway. Alternate transcriptional splice variants have been characterized. [provided by RefSeq, Jul 2008] (NCBI Entrez Gene Database, 7398)
Set type: gene perturbation
Association: gene-gene perturbation associations by differential expression of gene A following perturbation of gene B
Measurement: gene expression by RNA-seq

Increased expression (309):
ZCCHC18 IGFBP7 OPN1SW BCL2L10 PCDH19 CTSO SMIM47 FAM209B ABCG4 B3GNT4 NEIL1 HCRTR1 GSG1 SLC46A1 LCP1 CFAP74 CFAP144 DSG1 ZNF619 ZNF835 LRRC24 CCNA1 CYSRT1 HLA-DMB CCDC68
PROM2 POMC KCNMB1 MEI1 PP2D1 C9orf153 GATA4 WDR5B SLC16A8 CLVS1 ASB12 PRDM7 FAM86B2 UNC45B GPR87 NRROS CXCL1 TRPV6 CA7 OXTR C1orf146 ABCA9 AIPL1 LDHC SPACA7
GCSAM CDRT15 SLC22A7 IQCB1 NKD2 EBI3 KRTAP13-4 XKR3 C2orf78 OVCH2 CLCN1 PARP10 CRX CD70 C8orf74 PLK3 SMURF2 NPIPA8 MMP28 ACOT12 IMPG2 LGALS2 ZC2HC1B IL31RA MYH13
TAS2R30 FPR3 ZNF99 SLC22A16 AKAP3 NTRK1 PIGZ MYH15 CFHR4 GPR75 DDX43 ACOT1 OASL CD48 BBS5 CYP2F1 ERVFRD-1 BIK PANX2 C4orf17 OR2A12 ACHE OR52D1 CCIN SIX3
TMPRSS11A COL7A1 MILR1 TM4SF20 TNFSF15 C8orf48 MYOT SH2D7 NME8 GJD2 TKTL2 CSTL1 KCNJ8 CELA3A GLUD2 PRR19 UPK3B ABCC3 STKLD1 LURAP1L CARD18 TBX5 C1QL3 NPPB PTX3
SEMA3G CD163 KCNJ4 PCP4 APBB1IP LMOD2 PVALEF COMP IL1A NRIP2 PPP1R14C PLA1A KLK14 GREP1 SPAAR H3C14 ACP4 C22orf42 CBLIF C3orf18 CABCOCO1 CFAP100 OAZ3 HPX TDRD10
SLC11A1 NPBWR1 CFAP276 ENTPD8 ZNF843 MAGED4 EFCC1 DEFB135 TSPAN16 ADGRL4 ABI3 MGP GBX1 GDPGP1 SPMIP9 CCDC177 SEZ6L EPCIP GPHA2 FLRT3 TBX1 KLK4 ITGA11 C17orf114 DCTN5
TPPP3 HTR1B LINC02560 DAPL1 OR4D1 CISH ART3 APOA5 GPNMB LY6G5C IL10RA GRAPL SPTLC3 TICAM1 CD8A STX11 APOBEC3A ROM1 AMER2 ADRA1D MIOX KCTD4 IRX1 EPSTI1 POPDC2
PRCD IL17F GGN CLNK TMEM215 TCN1 KCNK16 NTNG2 EPX DUSP8 ERICH6 RGS11 TMOD4 SLC13A5 LCNL1 LCT NFIX CCN3 SMIM41 C11orf91 CPSF4L DGCR6 TMEM132E NPPA LRRC36
GBP6 LRRC32 NGB MYH2 GP1BA BATF2 MKNK2 DUSP23 RUNX1 OTUB2 ALG14 PALM TOMM40L GPR157 HHIPL1 DYNLT3 ST8SIA3 HOMER2 CFL1 TUBB IGSF1 KLHDC10 TRPM3 GRB14 PIGM
DDX3X PARVB OOEP C2CD2 RAB5IF RHCE RGS14 ZFP91 GPR162 APLF CACNA1B BRWD3 PTGDR FNDC7 PELI3 DOC2B PCDHB12 NRP1 SUGCT RNF182 EEF1A1 NELFCD ITGA7 RASSF2 PPP1R17
PLEKHH2 ADAMTS19 FEZF1 GABRG2 ZCCHC7 ELAPOR1 HAPLN4 GPM6A MYO18A TIGD4 PDIA5 LUC7L3 ASCC3 CXADR TMEM106B TMEM44 STAG3 NIT1 PSMD5 FNDC3B CHCHD3 PHF7 SLC71A1 H4C8 STIMATE
CRCP GOLM1 ZNF267 ZDHHC15 LIMCH1 C4orf46 ZNF629 DOK6 TRO

Decreased expression (102):
CPEB2, ADAM33, HNRNPLL, SPX, ADAMTS18, C17orf78, ZSCAN22, RASGEF1C, CMTM4, BANK1, DUSP28, FRMD1, PCDHGB3, KLRD1, SEPTIN5, CIAO3, NEURL1, BAALC, SPDYE17, WASL, KLK1, TMSB15C, C1orf56, PNMA6A, PDCL2,
CCDC73, HLA-DQB1, SPIRE2, ADORA1, SV2C, RSKR, ARSJ, ZNF415, ADAM15, OXNAD1, NSMAF, SNURF, MGA, IQCE, TOB1, CCBE1, TOLLIP, NKAIN4, USF1, MTNR1A, PPP1R3B, GPHN, USP1, RTF2, KIF3C,
PDIA3, IMP3, ANKRD23, SIRPA, CCL28, ANGPT2, PHF21A, SLC17A9, OGFRL1, TRIP13, NUBP1, HYLS1, BOLA1, LTA4H, NECAP1, UBE2Z, CSF2RA, ADAMTSL1, PLEKHG4B, RMDN1, TCEA1, NASP, SMIM13, FAM204A, TMEM114,
ZNF562, TMEM126A, ZNF736, PRPF6, PICK1, EDEM1, SOD1, PDE9A, PRKCSH, IPO13, VPS4B, ZDHHC1, SOX4, NEB, OLFML3, DNAJA3, HPS1, ATP6V1A, MYOF, ARMCX3, RABL2A, ZNF19, TMEM67, PURG, ACTR6,
NUP155, KHDRBS3
